Gene list: CPC001 HCC515 24H-homoharringtonine-10.0
Species: Homo sapiens
Database: Enrichr library LINCS L1000 Chem Pert
Set type: genes differentially expressed after treatment with a drug or compound
Resource: https://clue.io/

Up-regulated or higher (183):
AASS, ABCA5, ABCA6, ABI2, ABLIM1, ABO, ACKR4, ADSL, AGA, AGO2, AKR1A1, ALDH3A2, AMDHD2, ANKRD10, ANKRD17, ANKRD6, ANXA4, AQP1, ARHGEF3, ATOSB, ATP11A, ATXN10, B4GALNT1, BAG4, BAP1,
BCL7C, BIRC5, BMP15, C11orf71, CA14, CALM3, CAPN10, CASP6, CCDC30, CCDC59, CCDC6, CCL25, CCND2, CD244, CD44, CDADC1, CDC20, CDK10, CDK18, CELSR3, CEP104, CERS4, CGGBP1, CHAF1A, CHD8,
CRHR2, CRKL, CSF3R, CSTF2T, CTBP1, CYP4A11, DCN, DDX28, DHRS7, DUSP3, DYSF, ECEL1, ECH1, EDA, EDEM3, EEF1E1, EGF, EHD2, EI24, ELF5, EPB41L2, ERAP1, EZH2, FAM174C, FGF5,
FGF6, FNDC3A, FRY, FSHB, FSHR, FTSJ1, FZD3, G3BP1, GABRB3, GADD45A, GGT1, GJA9, GMEB2, GOLGA2, GPR107, GUF1, GULP1, H2BC4, HACL2, HCCS, HCFC2, HFE, HLF, HMGA2, HNF4G,
HNRNPA3, HOMER2, HS2ST1, HSPA13, HTATSF1, HUNK, HUS1, ID3, ID4, ITGB5, ITGBL1, IVNS1ABP, KAT8, KDM5B, KLHDC8A, KLHL21, KRT16, KSR1, LAP3, LEPR, LMCD1, MAMLD1, MAP1A, MAP2K2, MED27,
MEIS3P1, MFF, MPC2, NABP1, NBR1, NCR3, NPAS2, NPM1, NPRL3, NPTN, NR1H2, NR4A2, NTRK2, OGFOD3, OXLD1, PANK3, PCK2, PGM5, PKDREJ, PLXNB2, PNP, POLR1C, PPP2R5D, PPP6R1, PRCP,
PRKAG2, PRKCI, PROS1, PRPF18, PTMA, PWP1, PYGL, RAB3GAP2, RAD50, REG1CP, RTN3, SEC13, SH3BP5, SLC35A1, SORBS3, SYK, TAF1A, TAF6, TALDO1, TANC2, TBC1D31, TBL3, TCF12, TCF3, TCP10L,
TERF2, TLL2, TNPO2, TP53I11, TSC22D3, UBQLN2, UTP14A, VAPB

Down-regulated or lower (242):
ABCA2, ABCF3, ABHD5, ADAM17, ADAM23, ADAM3A, ADAM5, ADAMTS2, ADAMTS6, ADCY9, ADGRE3, ADH5, ADO, AGGF1, AGO1, AHNAK, AJAP1, AK2, AKAP13, AKAP7, AKAP9, AKTIP, ALDH3A1, ANGEL2, ANKMY1,
AOAH, APOA1, APOL3, APOL5, APPBP2, ARAP2, ARFGEF1, ARHGAP25, ARL1, ASB8, ASS1, ATP6V1D, ATP8B4, ATXN7L1, B3GALT1, BACE2, BCL6, BET1, BHLHE40, BLNK, BLOC1S1, BMP1, BUB1, BZW1, C2orf72,
C6orf120, CACFD1, CACNB1, CACYBP, CALR, CAPNS1, CAPRIN1, CASKIN2, CASP10, CASP7, CCL19, CD81, CD86, CD8A, CDC14A, CDC16, CEACAM5, CENPC, CENPN, CEP135, CFAP410, CHD3, CHEK2, CHL1, CHST3,
CHST5, CKLF, CLEC16A, CLEC1B, CLN3, CLN5, CLTCL1, CNOT4, CNPPD1, CNTNAP1, COL10A1, COL11A1, COL16A1, COL5A1, COPB2, COPS2, CPA4, CPNE6, CPOX, CR2, CRB1, CRISP3, CRK, CROCC, CRY2,
CRYBB1, CRYZ, CSGALNACT2, CTNNA1, CYP1A1, CYP2C9, CYP3A4, DCK, DDX49, DEGS1, DEXI, DFFB, DIO3, DKC1, DMAC2, DNAJB1, DNAJC9, DNPH1, DPF2, DPY19L2P2, DRAP1, DSP, DYNC2LI1, EDNRA, EED,
EFNB1, EGFR, EHF, EID1, ELK4, ELOB, ELP5, EML3, EMP1, EPAS1, ERAL1, ETHE1, EVA1B, FAM135A, FBXO11, FH, FKBP1A, FLAD1, FN1, FOLH1, FOXO4, GABRP, GAST, GFPT1, GFRA3,
GLDC, GNPTAB, GPAA1, GPR161, GPRASP3, GRID2, GRM1, GRM8, GSDME, GTF2A2, GUCY1A2, H2BC8, HBQ1, HDLBP, HEBP1, HESX1, HFE, HHLA1, HLA-DRB6, HLF, HLTF, HMGN5, HMMR, HSD17B12, HSPH1,
IARS2, IDUA, IGF2R, IGHM, IKBKE, IL17RC, ILRUN, INAVA, INVS, KCNJ12, KNOP1, LRRC41, MACF1, MAPKAPK5-AS1, MELK, NAV2, NGRN, OLFML2B, OSER1, OXSM, PAK6, PAPPA2, PCM1, PDLIM1, PLPP1,
PMAIP1, PMM2, POP4, PPARG, PPP1R13B, PTK2, PTPRC, PUF60, PXN, QTMAN, RBM15B, RETREG2, RFX5, RITA1, RNF34, RNMT, RPL39L, RRP8, SBSPON, SGF29, SKIC2, SLC35B1, SLC35F6, SMNDC1, SNCA,
SPAG7, SRC, STAT5B, STXBP2, TGFBR2, TIMCC, TLR4, TMEM259, TOP2A, TRIM2, TSEN2, UBE3B, UTP25, VCAN, ZNF669, ZNF783, ZNHIT2
